Organism: Homo sapiens
Source: CytoSig, expression response to cytokine treatment

Most responsive genes, best first:
Up: TNFAIP3, NFKBIA, PPP1R15A, IER3, IRF1, SERPINB8, SDC4, ZNF267, BACH1, BAZ1A, JUNB, HIVEP1, ZFP36, TNIP1, STAT5A, TNFAIP8, OXTR, MAFF, TAF4B, EHD1, BIRC2, TUBB2A, MAP3K14, CD82, ARFGEF1, LRRFIP1, UGGT2, KDM7A, HBEGF, HAUS2, JUN, TAP2, SUCO, BCL2L1, METTL7A, RIOK3, IFNGR2, CXCR4, B4GALT5, ANKRD36B, TNFAIP2, TOP1, MPHOSPH10, KBTBD2, UBQLN4, SLC25A37, MORC3, WDR48, XBP1, NFKB2, DUSP5, ZNF14, DCBLD2, RHOB, FBXW7, IFNAR2, NFKB1, REL, DUSP1, UGCG, ZNF12, JUND, PPIF, PRPF40A, MZF1, KLHL28, PLEKHG3, LITAF, SETX, EXOC5, GEM, CCNK, MMD, MCL1, GADD45B, ELK3, KPNA4, ATAT1, SLC38A2, CDC42SE1, KLF6, SS18, IFNGR1, SQSTM1, CSRNP2, MAPK8, ITGAV, AFF1, CAMSAP2, MUC1, ERGIC3, PPRC1, DDX21, CHMP1B, S100A4, RNF19B, VEZT, RBMS1, PLEKHM1, EMP1, ARL4C, IFIT3, CSF1, AHR, ERAP2, CD58, ZEB1, RBM41, PITPNB, ETS1, YOD1, IRF2, CANX, BZW1, ZBTB11, ZNF217, C6orf62, PHACTR4, ZC3H15, NRBF2, ZBTB10, ZNF264, NDUFA1, DNAJB9, EZR, ZNHIT6, ZNF408, ZC2HC1A, OFD1, KLF4, ALCAM, COQ10B, C3orf52, KAT8, ANKFY1, CKB, POLR1B, ESRRA, PNRC2, HNRNPH1, CASP4, ZFAND5, SUB1, TAOK1, DMTF1, PRDM1, NAB1, FILIP1L, STX17, B2M, ILK, GOSR2, RPLP2, POMT2, ADAM19, MZT2B, ATP2B4, RECQL, TAF13, RAB9A, NUP58, COL10A1, SPCS3, PUM2, PTGER4, TMEM185B, CLK4, MAPK6, CTSO, RBM25, PELI1, PLEKHA5, TOP2B, DCTN6, TRMT13, ZNF26, FJX1, TAX1BP1, IER5, AQP3, RYBP, RAB35, MFGE8, SIRT2, PHLPP2, ANKRD12, RPL27A, TNFAIP1, ARHGEF12, TRIP10, CEP63, CDC25B, MRPL57, MICAL3, DDX3X, ZNF222, SLC39A1, ADPRM, MED24, MAFG, SSR3, NUP153, PTPN12, ZNF195, GBP2, TTLL5, CEBPZ, NRIP1, SUSD6, APAF1, FASTKD2, LUC7L3, ACTR8, ZNF654, ZFP36L1, NEK7, AEN, ZNF197, TICAM1, IL17RC, ASXL2, IKBKB, PDP1, RGS2, TCF7, KANSL1L, GTF2H3, MAGT1, MAP4K3, DXO, YAF2, TANK, IER2, N4BP2L2, DCAF4, BAZ1B, RHOG, VPS28, LRCH1, MFHAS1, NEDD4L, ZNF324, KRIT1, RBM17, CLIP1, ARNTL2, CAPRIN2, FAM118A, ACTA2, IRF9, IFIT2, HDAC9, G3BP1, SEMA6C, ZNF266, RAB22A, RPL38, DUSP10, TMEM43, MKLN1, CSGALNACT2, AP1S2, VPS37C, WTAP, PLPP1, ATG5, SLC2A1, SNRPF, LPCAT4, MTHFD2L, RASA2, SOS1, QKI, SLC30A1, RGS16, ERO1A, IFIT5, GPR153, FBXO46, TP53I3, IRS2, BAZ2B
Down: XYLT1, DEPTOR, NDC1, UBE3B, CCNA2, PHYH, PREPL, COQ2, TMEM135, MSMO1, TRAP1, DNMT1, CDKN3, PSMD10, FLNB, PITRM1, PSRC1, APEH, NQO1, FDFT1, RIT1, IDI1, EPHX1, PNPO, NT5DC2, IMPA2, FAM53B, TRA2B, SMYD3, ECI2, NUP155, DIXDC1, PTBP1, MTHFD2, UBE2S, MAN2B2, SLC2A8, TTLL12, YLPM1, GLO1, UBA1, OXCT1, PSAT1, PCID2, SUPV3L1, GPI, CHD1L, HPS5, ILF3, LONP1, ATIC, DUT, SOX12, GSPT1, ETFA, GLOD4, APBB2, NDUFAF1, HEBP2, SKP2, SAC3D1, TRIM68, KLHL36, NFU1, SLC9A6, METRN, ANP32A, IDH1, KIF18B, MCTS1, MFSD10, TACO1, GNB5, NUP43, PHF21A, NQO2, NRP1, MORC2, TOP2A, KLHL26, RPL39L, TRIT1, RAD51C, DHCR24, TIMM44, HMGCR, GPATCH1, FBXO21, SCD, MCM4, LAP3, UBR5, RER1, OSGEPL1, NIPSNAP1, DSE, TUFT1, ABCB6, ASNSD1, NDUFA9, SCRN3, STXBP1, HCFC2, MRPS10, PIGB, GNE, TEX10, HADH, CNPPD1, MRPS18B, NMRK1, KPNA1, ADCY9, KIAA0100, TMEM187, TCFL5, TOMM22, CHCHD2, LPCAT1, FAM216A, RPA1, EIF3B, SHMT2, KPNA2, SPAG16, EXOSC8, AKR7A2, GCLM, ATP2A2, TTC27, UROS, ASF1A, ECHS1, MRPS27, ANKMY2, PCYOX1, MIS18A, COG4, MIPEP, SACM1L, PLXNA2, RFNG, ASNS, APOO, DEF8, PCCB, TRAK2, TPX2, OXSM, DFFB, FBL, GALNT2, PPP4R3B, LARP1, MTX2, FLNA, PCTP, THAP11, ITGB1BP1, DDX19A, NLRX1, ELAVL1, TALDO1, SLC25A1, ODC1, SOD1, AIMP2, HPCAL1, TSTA3, ACOT13, PMPCA, ASCC1, TK2, WDR12, TUBG1, WDR41, CNIH4, MTX1, LFNG, SLC10A3, PSMD13, NIF3L1, GYG1, ISCA1, POMP, MRPL22, DDX41, EBP, MCAT, NOP14, CDCA3, CENPA, MAPKAPK5, STOML2, RWDD2B, OAT, IRAK1, ABHD2, MRPS2, CBX6, MAP3K4, SQLE, KPTN, SAP130, MMS19, TPST2, GOT2, NIT2, C1QBP, UBTF, CCNB1, MTMR4, NCAPG, IGFBP6, HDAC3, SMAP1, DONSON, TCEA2

Cytokine: TRAIL